Experiment: TFAP2C KD HUMAN GSE15481 CREEDSID GENE 2970 DOWN
Species: Homo sapiens
Database: ChEA3 benchmark signatures
Content: genes that go down after a single transcription factor is knocked out, knocked down or overexpressed (GEO study)

Genes (277):
S100A14, KCNN4, SLC22A5, PPT1, HMGN5, NELFE, SMC2, ZMAT3, GPR160, PBX1, RHPN2, CDC14C, BAMBI, MYB, CENPQ, FXYD3, SPC25, CENPE, KLK6, LASP1, UGDH, VAV3, ELAPOR1, TMEM232, FRMD6,
CD24, RUMY4, CDKN3, TMA16, DPYSL2, SCD, ADIRF, SMIM14, CILK1, DLX1, EPS8, FLNA, MOB1B, MSMB, PCP4, H19, CELSR2, DEPDC1, KRT18, S1PR3, NEURL1B, CKS2, SERTAD4, FLNB, PRC1,
SLC38A1, CCND1, RRM2B, DHRS2, RAD51AP1, PDZK1, TENT5C, IFNL2, CEP55, SH3BP5, SYTL5, KIF18B, B3GALNT1, ITPRID2, SH3BGRL, DBF4, NUDT1, TPX2, KRT15, MIX23, BCAR3, PTTG1, MRPL13, CKS1B, SDHAF3,
CCNB1, CENPW, CLCA2, SMPDL3A, ACSL1, KRT23, RACGAP1, KIF22, DLGAP5, CLIC3, SNX7, DIO1, PLAAT4, NCAPG, STMN3, ZBTB2, WDHD1, P2RY2, INHBB, ABCC2, PSRC1, MTMR6, S100A16, SHISA2, PLAAT3,
KIF20B, CKAP2L, CENPF, BRIX1, DHRS3, SLC7A5, CAMK2N1, NEK2, CXCL12, DEGS1, SPIN4, ST6GALNAC2, HPGD, CCNG1, MRPS35, SHCBP1, HSD17B11, APOD, PLEKHF2, CENPA, AFAP1, CDC42EP5, GLUD2, DLEU2, TTK,
HSPA4L, GSTM3, RPA3, CALML5, S100A7, H2AZ2, KRTDAP, PREX1, FABP5, RAB30, ASPM, GDPD3, PTBP2, CENPK, KIF11, IFNL3, CEACAM6, CRCT1, NMD3, DKK1, MCF2L2, SEMA4C, LIPG, CA2, ZNF703,
UBE2QL1, RFC5, KIF14, KIF18A, CD109, NET1, KNSTRN, CCDC83, CBR3, GSTM4, KRT8, VRK1, TOB1, BRI3BP, OIP5, SLC1A1, GNPNAT1, GALNT6, MUCL1, LRRN1, HS6ST2, TGFBI, MT2A, KMT5A, ABCG2,
RFC4, ALDH1A3, BCO1, EGR3, CLCA3P, DDIAS, MEST, TBCCD1, SACK1D, NBPF1, ZNF706, IER5L, UBE2T, HEY2, TRIAP1, ALG10B, SGO2, MRPL34, ANXA3, MT1H, EFHD1, POLE2, ZFP36L2, CCNA2, UBE2C,
PBK, DOK7, DEPDC1B, TFAP2C, TRIP13, KIF15, DNA2, GAN, ZNF367, PLS1, HSPA2, TUBA1A, SHC4, MT1HL1, DCXR, CRYBG1, FREM2, IDI1, CDC20, KIF20A, SYNPO2, HMMR, ASS1, HAUS1, LMNB1,
AGR3, ZNF750, ZNF850, ERI1, SLC35A1, NUF2, KIF4A, CIP2A, LXN, LINGO1, AKAP9, PCDHB4, GEN1, SOX2-OT, MGLL, MAD2L1, SLC16A2, KIF23, LNCAROD, PPIL3, LINC00592, BUB3, ARHGAP11A, ZNF185, PKIB,
NDC80, CKLF, RDX, RFPL1S, SPDEF, LCLAT1, SYDE2, MIS18A, TMPO, RAD54B, SGK3, SKA3, RAB27B, S100A2, TRIM58, ELOVL7, CDK1, LY6E, GMNN, CRPPA-AS1, SLC16A4, S100A12, CXCR4, KRT81, CENPU,
FAR1, ANLN
